PKDCC
Homo sapiens, CM4AI KOLF21J CRISPRi Gene Perturbation Atlas, Harmonizome

Up-regulated genes (185):
MYO16, BMP3, SPATA46, PLXNB3, C10orf53, PHACTR3, CLU, GARIN1A, C3orf22, NLRP9, TF, COL9A1, STX11, GPBAR1, MIA, SDSL, NXF3, TUBA3E, TCF23, SYCE2, PCDHGB5, MLC1, NPAP1, CACNA1S, FAM9B,
ROBO2, TTC9B, MPP4, ITPKB, PCDHB10, SPATA31A6, TLX2, HIC1, PDE6B, ACP7, HIGD2B, DISC1, OR52E4, FCER1G, MSX2, CCL25, HMGCLL1, CALHM5, PBOV1, RSKR, GPRASP3, PCM1, TUBB3, EFCAB3, KCNJ4,
CCDC87, HCRTR2, MAPK8, SETDB1, AGR2, HTR2A, OSER1, LRRC72, CRYBA1, KCNA2, CARNS1, ZNF880, GZMM, LRCOL1, LRRC53, ZC3H12D, POLA1, SULT2A1, NXPE4, KLHL6, NGB, AVPR1B, SPATS1, NEMP1, CCL3L3,
NUP210, AIPL1, RIDA, NHERF2, IGFN1, F3, B4GALNT2, YIPF7, FAM177B, GASK1B, HPGDS, CCN5, CPA2, ZNF503, PDF, GBA3, S100P, MAS1, TUBB8, TARS2, SIGLEC11, HEPN1, UPRT, RTL9, GNG13,
FOLR3, LYZL4, RNF123, EIF5, CA5A, PAX9, CELF3, FLACC1, SLC22A11, PLCXD3, LIPJ, GP1BB, CYP4A22, PTPN20, COXFA4L2, MYH7, NEU4, GOLGA8T, TRIM62, OR6F1, HEXB, TRAPPC2L, THADA, GRXCR2, HNF4A,
GNL1, RGPD4, LIN7A, PRG2, KISS1, TCIM, GATA4, GOLGA6L9, CYP3A4, ACY3, P2RX2, RDH8, SMARCC1, SLC25A34, PVALEF, SPRYD4, CYP4F12, ITGBL1, GLUD2, EMP1, MYH1, CFHR3, BRDT, CDCP2, C22orf31,
GATA6, PDIA2, PGR, DNAJC22, CCR6, SPATA22, GTSF1, CYP4F2, NUPR1, OR1A1, OR52N5, SLC35G5, BHMT2, ZSWIM4, MLN, CLEC9A, LRRC70, IFNE, ABCD1, RILPL1, CNIH4, ROBO4, CLP1, NCS1, TACSTD2,
DCSTAMP, OR2B6, ELAPOR2, GPR39, EN1, CSF3R, NRSN1, GSC, THTPA, E2F1
